Gene list: ulcerative colitis DOID-8577 human GSE1710 sample 993
Species: Homo sapiens
Database: Enrichr library Disease Perturbations from GEO
Study: GSE1710
Set type: genes differentially expressed in disease samples or models against controls
Resource: http://www.ncbi.nlm.nih.gov/geo/

Up-regulated or higher (230):
AAMP, ACTB, ACTG1, ACTL8, ADAM12, AGR2, AKAP8L, AKAP9, ALG6, ALKBH1, AMER2, ANAPC11, ANKRD31, ARID1A, ARRDC1, ATM, ATP6V1G1, ATP8B5P, B2M, B4GALT3, BAG1, BAHCC1, BIN1, BTBD1, BTN2A1,
BTN2A2, C12orf75, C1QA, CACHD1, CACNA1I, CAPN3, CAPNS2, CCNT1, CDK9, CELF2, CHD7, CHTOP, CHUK, CIMAP3, CIMIP2B, CISD3, CLIC4, CNIH2, COA5, COL1A1, COL6A3, CZIB, DARS1, DAZAP1, DBN1,
DDHD2, DGCR8, DHRS3, DHX34, DNAJB5, DNAJC18, DNAJC3, DNAL1, DOK1, EEF1A1, EFNA5, EFR3B, EHMT2, EMX2OS, ENC1, EXT2, F2RL2, FAM161A, FAM20A, FAM76B, FBXW8, FCGBP, FEZ1, FGD2, FGF14-AS2,
FKBP9, FOXF2, FTCD, GATAD2B, GCSAM, GDI1, GGT7, GIT2, GPATCH4, GPX8, GSG1L, GUCD1, HAT1, HDHD3, HEXB, IL10RB-DT, ILK, INSIG2, IP6K2, IPO5P1, IQCH-AS1, IRX5, ITGB2-AS1, ITM2C, KDSR,
KIRREL1, KRT6B, KRT8P12, KRTAP5-8, LDHA, LEP, LEPR, LIMS3-LOC440895, LIN7C, LOC100129223, LOC100288358, LOC730961, LUC7L, MAP2K5, MGC12916, MIEF2, MINDY2, MMACHC, MMGT1, MR1, MRPL54, MRPL55, MRPS5, MYO9B, NAGLU,
NCALD, NCOA4, NID1, NLK, NOP14-AS1, NR2F6, NUDT4, NUDT4P2, OLFML2B, PANK2, PAQR8, PCSK2, PDRG1, PHLPP2, PIK3R1, PITHD1, PKN2, PLAC8, PLEKHO2, POLR3H, PPP2R1B, PPP2R5D, PPRC1, PRPH, PSD3,
PTMA, QTRT2, RABL6, RAMP2, RANGAP1, RBM14-RBM4, RBM24, RHBDD3, RHOD, RINT1, RNASET2, RNF181, ROBO2, RP1L1, RPL22L1, RPL32P3, SAT2, SBK1, SCAMP2, SCGN, SFI1, SH3BGR, SH3GL1P3, SIRAL2, SLC16A4,
SLC2A4, SLC30A6, SLIRP, SMYD5, SNORA71B, SNRPB2, SOX7, SPIB, STAB1, STAP2, SWAP70, SYK, SYNPO2, SYTL2, TAF4, THSD4, THYN1, TIGAR, TMC7, TMEM119, TMEM141, TMEM164, TMEM216, TMEM50A, TMEM71,
TNFRSF6B, TNKS2, TOMM6, TPMT, TRA2A, TSPAN1, TSPAN12, UBTD1, ULK3, UPF2, USP33, USP6NL, USP9Y, VPS33A, WARS1, WDR82, WWC3, XRN2, YIPF5, YWHAE, ZMYM4, ZNF382, ZNF385A, ZNF503-AS2, ZNF532,
ZNF592, ZNF671, ZNF71, ZNF76, ZNRF3

Down-regulated or lower (370):
ABCC10, ACSM2A, ADAM23, ADH1C, ADRA2C, AIFM2, AK3, ALB, ALDH16A1, ALG8, AMOT, ANKRD53, ANO4, AP1G2, AP4E1, APPBP2, APRG1, ARC, ARHGAP36, ARL2, ARL6IP4, ARMC10, AXL, BAG5, BCL9L,
BLOC1S1, BRD3OS, BST1, C10orf62, C1orf174, C2CD2, C9orf85, CACNA2D1, CALCOCO1, CALD1, CAPN10-DT, CARNS1, CBLB, CCDC106, CCDC85A, CCL21, CD36, CDC123, CEBPA, CENPN, CEP63, CFAP44, CHMP1B, CHST1, CHSY1,
CIB1, CIRBP, CISH, CITED2, CLIC2, CLMN, CNTNAP2, COX20, COX5B, COX7A2L, CPM, CPSF2, CRISPLD2, CRYBG2, CUTA, CXADR, CYB561D1, CYP2C9, CYP2S1, CYP51A1, DCBLD2, DDX11L2, DDX19A, DEGS1, DHRS1,
DHX57, DHX9, DISC1, DKFZP564H213, DNAJC7, DPP9, DSTYK, DUSP28, DUSP9, DVL2, EIF1AD, EIF1B, EIPR1, ENDOD1, ENOPH1, EPDR1, ERCC1, ESRP1, ESRRG, EXOC3, EXPH5, F11R, FAM120AOS, FIGN, FKRP,
FLJ30064, FLJ35700, FLNC, FNIP1, FOXN3, FRRS1, FTO, FYN, FZD4, GAB2, GABRB3, GANC, GATAD1, GATAD2A, GATD1, GCKR, GCLM, GEMIN6, GEMIN7, GFOD3P, GHR, GLMP, GLOD5, GLYR1, GNS,
GPR83, GRIA4, GSTO1, HAMP, HELLS, HIPK3, HJURP, HMOX1, HOGA1, HPS4, HSD17B6, HSPBP1, HYCC2, ID3, IFI35, IGF2BP2, IL4I1, INIP, INTS7, IRAG1-AS1, ITGB8, IVD, JAGN1, KDM2B, KIAA1217,
KIF1B, KLHDC4, KLHL35, KRT73, L3MBTL2, LBP, LCA5L, LHFPL3, LILRB1, LIMS1, LINC01554, LITAF, LIX1L, LOC100131702, LOC100507501, LOC101929260, LOC400927, LRG1, LRP8, LRRC28, LTB4R2, MALL, MANSC1, MAP2K6, MAP4K1,
MATCAP1, MCAM, MCRS1, ME2, MED10, METTL17, MIMS1, MIR9-1HG, MOBP, MPC1, MRO, MRPS27, MSH6, MSMO1, MTHFSD, MTSS1, MUTYH, MXRA7, MYCL, NANOS1, NAPA, NDC80, NDRG3, NDUFV1, NELFB,
NEURL1, NHLRC3, NOL10, NOL9, NSMCE2, NSUN3, NUDT11, OAS2, ODAPH, OGA, OGFOD1, OIP5-AS1, OR2W3, OSMR, OSTC, OTUD6B, OXNAD1, P2RY13, PARS2, PBX2, PDCD5, PEF1, PFKFB1, PFKFB3, PGF,
PHF10, PHTF1, PIGX, PIP4K2A, PLA1A, PLA2R1, PLCG2, PLEKHA2, PLEKHG1, PLEKHH2, PLEKHJ1, PNPO, POGZ, POP5, PRKCQ-AS1, PRND, PRPF19, PRR15, PRRC2A, PSMC6, PSMD12, PTAFR, QPCT, RAB11A, RAB2B,
RAB40AL, RAD17, RAD9B, RBM18, RBPJ, RBSN, RDH13, REXO2, RICTOR, RIN3, RNASEH2B, RNF207, RNF43, RPAIN, RPRD2, RTF1, RYR3, SEC22C, SEMA4C, SENP5, SERINC2, SF3B5, SGCB, SH3BP5, SIPA1L3,
SIVA1, SKA2, SKAP2, SKI, SKP2, SLAMF7, SLC13A4, SLC22A9, SLC2A12, SLC31A1, SLC35F5, SLC38A7, SLC45A1, SLC7A10, SLC7A4, SMC5, SMCO4, SMIM12, SMIM13, SMIM14, SMIM26, SNAPC2, SNHG16, SNORD89, SNX4,
SPP2, SPRYD4, SPTSSA, SRD5A3, STAT2, STEAP2, STK4, STRA6, TAC3, TAF7, TAS2R14, TAX1BP3, TBC1D22A, TBC1D31, TBC1D32, TBC1D7, TCEAL3, TCF7, TERF2, TES, TESK2, TGFBRAP1, THRIL, TIMM13, TJAP1,
TMC6, TMED8, TMEM107, TMEM209, TMEM68, TMEM8B, TOR1B, TPRG1L, TRAF5, TRIM44, TRIM6-TRIM34, TRPM7, TSEN2, TSHR, TSPAN31, TSR1, TUSC8, TVP23B, TYROBP, UBN2, UBQLN4, UBR3, UBXN2A, USH2A, USP15,
UTS2B, VPS9D1, WASHC4, WASL, WT1-AS, XPO5, YOD1, YPEL3, ZBTB41, ZC3HC1, ZCCHC10, ZCCHC4, ZKSCAN1, ZKSCAN4, ZNF204P, ZNF236, ZNF594, ZNF850, ZNF92, ZSCAN12
